Silenced gene: ZNF471
Species: Homo sapiens
Database: CM4AI KOLF21J CRISPRi Gene Perturbation Atlas, Harmonizome

Up-regulated genes (203):
ABCA9, ABHD15, ACKR1, ACP4, ADAMTSL5, ADIRF, AMDHD1, AP1AR, ARR3, ARSF, ASAH2, ASB11, ASB15, ASCL1, ASGR1, ASGR2, AWAT1, AZIN2, BCAS4, BCL11A, BHMT2, C1QTNF9B, CABCOCO1, CALML4, CAMK2N2,
CARD16, CARD6, CCR7, CD177, CD300LG, CD5, CD68, CDC25B, CFAP184, CHST5, CIMIP6, CLEC19A, COX8C, CPA2, CPA5, CSF3R, CSTL1, CTSG, DAO, DAW1, DLX3, DRD3, ELF3, ELOC, EPGN,
EQTN, ERFL, ERICH3, ERVV-2, EXOC3L4, F2RL2, FAM161B, FAM240A, FAM90A26, FBP1, FCER1G, FFAR4, FGF20, GALNT5, GATA3, GBA3, GBP6, GPAA1, GPRASP3, GRAPL, GTF3C3, GYPE, HBB, HDDC2, HES2,
HGFAC, HPCAL4, IGFL3, IL17REL, IL31RA, IL4I1, INSRR, IQCF6, IRX1, ITGB3, ITGB7, ITPKA, KCNA7, KCNMB1, KCNS1, KLF5, KLK12, KRT15, LCN15, LGSN, LILRA4, LOC122526780, LRRC26, LVRN, LY6K,
LYNX1, MAP3K7CL, MAPK8IP2, MINAR2, MS4A18, MTSS2, MYCT1, MYOCOS, NAPSA, NDOR1, NEK1, NHLRC1, NLRC3, NLRP14, NLRP2, NPFF, NPM3, NR2F1, NRAP, NSG2, NUTM2A, NVL, OR10A3, OR13A1, OR14A16,
OR2AG1, OR3A1, OR4F17, OR52E4, PAX6, PCDHA3, PCDHB1, PDILT, PDK3, PGA5, PIBF1, PKP1, PLCD4, PLPP4, POU4F3, PRB1, PROX2, PRPF4, PSAPL1, PSMA8, PTGER1, PTH2, R3HDM1, RAG1, RASSF10,
REN, REP15, RGPD3, RINT1, RXRG, SERPINA2, SGMS2, SHC4, SLC15A4, SLC22A1, SLC22A13, SLC26A1, SLC26A2, SLC38A3, SLC39A12, SLC44A1, SMIM41, SORBS1, SPP2, SPRR1B, ST6GALNAC6, STARD6, TAS2R1, TBATA, TBX10,
TCERG1L, TGM5, TLDC2, TLE6, TMC2, TMEM184A, TMPRSS3, TNIP3, TNK1, TRAF1, TRMT10A, TRPM5, TTR, TYR, U2AF2, UCP1, UTS2R, VN1R2, WNT16, WNT2B, ZCCHC17, ZDHHC19, ZNF250, ZNF415, ZNF593OS,
ZNF658, ZNF700, ZNF831
